Screen: Cell-essential genes in OVCAR-8
Species: Homo sapiens
Database: BioGRID ORCS
Description: To identify gene hits at an FDR < 0.05, ORCS estimated FDRs for the CERES Avana dataset using customized gold-standard positive and negative sets of genes. The custom positive set included genes essential in at least 90% of cell lines in both the CERES Avana dataset (PMID:29083409) and the 10 lines included in Bertomeu et al. (PMID:29038160). The custom negative set included genes essential in zero cell lines from one of the two datasets and in <=10% of the other dataset.
Cells: OVCAR-8 (Ovarian Cancer Cell Line)
Setup: Timecourse, 21 Days
Phenotype: cell proliferation
Library: Avana (CRISPRn, knockout, Cas9)
Format: Pool, negative selection
Genes scored: 17670
Analysis: CERES
Hit criterion: Score.2 (FDR) < 0.05
Study: Meyers RM (2017), PMID 29083409

Hits (2159):
EEF2, SNRPD1, KPNB1, POLR2L, PSMD7, PSMA1, PSMB3, RPS20, PSMA6, WDR43, BUB3, POLR1C, CHAF1B, RAN, YRDC, PSMD14, POLR2J, CCT3, PHF5A, EIF2S1, LUC7L3, DBR1, ANKLE2, RPL12, PRPF19,
POLR3A, ATP6V1B2, PSMA3, DDX49, COPB1, CDC123, MMS22L, CDC45, RUVBL1, POLR2E, MASTL, KIF11, YARS1, AARS1, POLR2I, SNRPF, RRM2, TRMT112, WEE1, SNRPE, DDB1, SMU1, ESPL1, UTP4, SF3A1,
CLNS1A, DONSON, DYNLRB1, SARS1, ATP6V1F, PSMA5, DTL, RPL23, INTS11, POLR2A, NARS1, FARSB, GINS2, KARS1, PSMB5, NEDD1, BUD23, AIRIM, SNRNP200, LSM2, PRPF8, CDC16, ANAPC11, RPL37, NCBP2,
VCP, SRSF3, RPL18, TBC1D3C, RPS11, DHX37, PSMB4, VPS25, MAK16, CDC23, PSMA2, SAE1, SNRPB, SNRPD2, POLR3H, RPL4, SUPT6H, SF3B5, PMPCA, POLE, PCNA, ETF1, LRR1, TARS1, SS18L2,
NUDT21, PDRG1, TOP2A, COPS6, CDK1, PPWD1, TXNL4A, DTYMK, SF3B4, PWP2, CHMP6, DPAGT1, PUF60, ATP6V0C, RFC3, EIF3A, SPC24, MTREX, TXN, PSMA4, CDK7, XPO1, RBM22, RPL11, SBDS,
BIRC5, WDR75, WDR82, RPS9, CCT4, CDC27, ISCU, TUBGCP2, PLK1, XAB2, SRSF7, GUK1, MIS18A, MCM7, WDR18, UTP15, HNRNPK, POLE2, U2AF1, RABGGTB, RPS6, CENPN, RRM1, TRAPPC3, GPN1,
POP5, RCC1, ALG11, HAUS1, RNGTT, OSGEP, NEDD8, MAD2L2, UBTF, ATP2A2, CDCA8, ANAPC2, CHMP2A, RPS29, EIF3CL, EIF4A1, RSL24D1, MYC, RACK1, U2AF2, BUB1B, DDX47, RPL8, SRSF2, BUD31,
SF1, LTO1, POLD3, SF3B3, COPB2, SNW1, TAF1C, HSPA9, CKAP5, PRELID1, RFC2, TOP3A, ATP6V1A, NOL6, RPP21, POLR1A, DDX55, PRPF31, PMPCB, DHDDS, DHX15, CRCP, ECT2, AURKB, NUF2,
SOD1, POLR2B, YJU2, NELFB, NAA50, RUVBL2, SF3A2, SNU13, DHX8, YKT6, NCAPG, CDK9, RTCB, RRP12, PES1, SNRPA1, COPA, EIF5, URB1, CDC5L, TIMM10, GTF2B, CPSF4, RBM8A, DNAJC17,
PAFAH1B1, SRP54, SMC2, RPS16, PRIM1, INTS9, WDR55, NFS1, UBL5, XRCC6, RPL24, PSMD13, ZBTB11, RPL27, CIAO3, TSR1, TRIAP1, SYS1, ARL2, CIAO1, GGPS1, NOL10, PSMA7, NIP7, GPN2,
RPL14, CHAF1A, DCTN5, FCF1, POLR3B, DDX56, SNRPD3, COPG1, CNOT3, ACTL6A, CENPW, TBCB, MCM2, COPS3, TCP1, PRC1, LYRM4, GINS1, TRNT1, FBL, CAPZB, HAUS5, TAF6, MRPL21, CTCF,
CHEK1, NOP56, NUP93, SPOUT1, MED8, CARS1, CDIPT, TRAPPC1, HYOU1, RPL3, RSL1D1, ERH, MED11, SNRNP35, AFG2B, PRMT1, EXOSC8, SEC13, ATP1A1, WBP11, MTOR, ARMC7, MTBP, RPLP2, CDC20,
PSMD4, ORC6, ARCN1, MVK, RPA3, IARS1, NOP10, XRN2, HARS1, LONP1, TRRAP, POLR3F, USP36, TRAPPC4, RPL9, RABGGTA, WDR5, NUTF2, MCM5, LSM8, TOMM22, CHD4, DYNC1H1, RPS15A, BRF2,
CTDP1, KIF18A, SSU72, PFDN2, PPP4C, CLTC, CLP1, PSMB6, SDE2, ATP6V0B, SNAPC5, TANGO6, GTF2A2, TBC1D3H, POLR2C, ALDOA, COPE, INTS3, CPSF2, CWC22, PHB1, NIFK, PSMB2, SFPQ, RAE1,
GPN3, PRPF38A, RPL32, RNPC3, SAP18, CSE1L, UBA2, SAP30BP, ZPR1, NCBP1, SEC61A1, EIF3I, NOP2, CCNA2, ZMAT2, PDCD11, CENPK, SNRNP25, IMP4, CENATAC, PRELID3B, SF3B1, UBE2N, LSM7, PSMC3,
DHX33, POLR2G, DUT, RPS17, MARS2, YARS2, PIK3C3, TRAPPC11, POLD1, RPL5, RPA1, PKM, CCT8, DDX41, METTL16, POLR2D, CCT2, FAU, TRAIP, RPL19, RPAP1, ARIH1, NAA15, DDX54, PPP2R1A,
AP2M1, RPLP0, LETM1, PSMD6, ALG2, COPS4, NMD3, GINS4, GTPBP4, SMC3, NUP85, WDR1, EIF1AD, SUPT5H, KAT8, TONSL, ELL, CDT1, RPL10A, SNRPG, MAGOH, ELP5, GAPDH, ABCE1, ISY1,
TNPO3, RACGAP1, GEMIN5, ANAPC4, CPSF1, GEMIN6, DAD1, WARS1, SLC39A7, PAXBP1, RPS24, HMGCS1, UBA3, SUPV3L1, RPN1, NOP9, UBE2M, PMF1, MED30, RPL7, INTS7, SNRPC, SNRNP70, CFAP298, RBM28,
SLU7, TIMELESS, BANF1, POLR3K, WDR77, NLE1, MFAP1, TMA16, EBNA1BP2, ILF3, NDOR1, CSNK2B, CRNKL1, PPP1R8, MED4, KRR1, CIAO2B, RPS13, PRMT5, GARS1, UTP20, RBBP5, UROD, COPS8, CUL1,
LSM6, NUS1, ZMAT5, RBM25, PSMC5, THAP1, COPS5, ESS2, DARS1, RTF2, PRPF6, EIF3D, DYNC1I2, DDX42, WDR7, EFTUD2, METTL14, TUBG1, HDAC3, RPS19, DCTN6, ATP6V1G1, SNAPC2, GSPT1, IPO11,
INTS1, SRSF11, HSPA5, RPL18A, CDC37, RPS8, PPIL4, RPL37A, RPS18, EIF2B1, KIF23, BYSL, RAD9A, PSMD1, RFC5, PAF1, QARS1, WDR74, RPL7A, SPC25, NOC3L, ACTR6, PSMG4, EIF2B3, TFRC,
CDC7, SGO1, PAK1IP1, TINF2, ZNHIT2, NRDE2, UBE2I, RPS27A, TAMM41, NAT10, RPS3, AP2S1, SNAPC3, SNAPC1, ALG1, SRP14, RNMT, HNRNPC, HSPD1, ATP6V1E1, RPL17, NRBP1, NOP58, MTPAP, TBCD,
MIS18BP1, NOP14, SBNO1, SRBD1, DOHH, POLR1B, WDR12, PSMD3, CHMP3, TRAPPC8, LSM3, GRPEL1, CDC6, PKMYT1, ELP6, TTC27, NUP133, TARS2, THOC7, PCID2, INCENP, EXOSC2, HNRNPM, EIF2B2, RPL27A,
IK, CHERP, TOE1, IMP3, RPS23, IARS2, PCBP1, EPRS1, PELO, VARS1, HINFP, CHCHD4, EIF3B, BRIX1, CDC73, ECD, PABPC1, NUP43, PSMB7, PLK4, USP5, BMS1, EFL1, NCAPH2, PGD,
PREB, NPLOC4, RAD21, DNM2, GTF3A, BORA, NOP16, ACTR10, RTTN, LSM4, KRABD5, TAF7, LSM5, SNRNP27, NDC80, PI4KA, PPP1R12A, RAD51, RBMXL1, EXOSC10, PYROXD1, PPA1, PCBP2, URI1, NAE1,
DMAP1, SENP6, UQCRH, GNB1L, NSMCE1, MSTO1, POLA2, RANGAP1, TOPBP1, CSTF3, DDX10, CHMP5, ZNF830, MNAT1, RPS12, UPF1, SYF2, MRTO4, NCAPD3, NOL9, BRD4, PRPF38B, TICRR, HEATR1, RMP64,
RRP7A, NSA2, PSMD11, CSTF1, SSRP1, RRS1, RPF2, POLR2K, TTI1, GMPS, RPTOR, SKIC8, USPL1, GPI, TTC4, NUP205, RPS28, DSN1, GTF2E1, SHQ1, RRN3, PPP1R2, CTPS1, PLRG1, EIF3M,
PAM16, MARS1, CCT5, GNL2, PHB2, CPSF3, MCM6, TPI1, SUPT16H, POLD2, RPL31, EXOSC6, MCM4, GPS1, EIF5A, ELP3, NACA, PELP1, TIMM13, UFD1, TOMM40, WDR3, RCL1, STX5, NOC4L,
RPLP1, DDX23, LSG1, INTS15, POLR1E, SF3A3, TAF5, RBM48, MRPL39, AURKA, H3C15, EXOSC5, BANP, SRSF10, CIAPIN1, ILF2, MRPL33, SNF8, ZCRB1, FNTB, NCAPG2, SMN2, DNAAF10, FOXD4, HSPE1,
RPS5, SF3B6, CDK2, PGS1, SETD1A, FDXR, PPP1R7, SYMPK, VPS28, FARSA, RPS25, TBCC, WDHD1, NRF1, OIP5, EIF4A3, H2BC11, MRPL34, CTNNBL1, INTS14, RPL38, SRP72, NSF, UPF2, SART3,
MMS19, POLR2H, EIF4G1, HNRNPL, MAT2A, CMTR1, TARDBP, DNM1L, MIS12, RBBP8, SLC7A6OS, TPR, VMA22, CEBPZ, TRMT5, HYPK, DDX11, TUBA1C, RPL23A, XRCC3, ROMO1, EIF3G, UFM1, GRB2, ATP6V1C1,
NVL, GTF2H4, MRPL57, MRPL12, SCFD1, RAD51D, PPIL2, TSEN2, CHMP7, MED6, ANKRD20A2P, SKP1, PFDN6, PRPF40A, MPHOSPH10, PPP1R10, INTS5, ORC5, GTF2H1, ELAC2, COPZ1, NAA20, RPL13, EIF3E, LTV1,
BRF1, RBBP4, ELP1, YEATS4, PPAN, KIN, AFG3L2, TUBGCP4, SMG1, VARS2, MRPS11, TPX2, JAZF1, THOC3, SON, FIP1L1, NELFCD, RPA2, SPCS3, RBM39, MRPS23, IPO7, CDC42, GINS3, DDX51,
EIF4E, THOC5, SF3B2, LSM10, SRFBP1, ANAPC1, ATP5F1B, NAPA, CCNK, NFYC, DNAJC9, ZNHIT3, ANAPC5, HAUS6, TSEN54, RFT1, RIOK2, PABPN1, AHCTF1, WDR70, KANSL3, MDN1, MED22, VMA12, GTF2E2,
MAD2L1, AHCY, RAD17, DHPS, TIPIN, SRSF1, MCM3AP, RPS14, RPP40, NUCLEOLIN, TUT1, INTS4, EIF6, CHTF8, CDC40, RPP30, TFIP11, MRPS21, UTP25, HARS2, GTF3C6, ANAPC13, HNRNPH1, MRPL10, CNIH4,
POLR2F, PGAM1, ZNF574, RPE, ZC3H8, EMC7, PTCD3, MEPCE, TOP1, NUP214, VRK1, VPS41, EXOSC7, SEH1L, STX18, UBAP1, NELFA, GMPPB, ESF1, UBR4, POLR1F, RPAIN, CHMP4B, HAUS4, ADSL,
IPO13, COG3, PPP6C, ZNF207, ATP5F1D, PRPF4, TLN1, TBCA, TUBGCP5, CTR9, RBM19, SEM1, GBF1, ACTR8, ATR, MED9, NDUFAB1, ELOB, PPIE, SMC4, YJU2B, EIF2B5, MRPL18, EXOSC4, SOD2,
TFB2M, DENR, RPL36, RPL26, COPS2, GRWD1, MRPL53, SPCS2, RPP14, PSMC1, RNF168, NSL1, PNPT1, POLR1H, EARS2, SMG5, MRPS14, PCF11, PSMG3, SNUPN, CDK11A, AQP7, U2SURP, MRPS6, EIF4G2,
PRPF3, UTP3, NBAS, VMP1, TAF1A, TUBGCP3, HSCB, EMC1, EMC3, VIRMA, SSBP1, NUP62, INTS13, DAP3, POLRMT, C19orf53, NOB1, PSMC4, SNIP1, CCT6A, NXF1, CINP, SNAPC4, POLR3C, MED7,
RPS15, UBE2L3, TUBB, PSMC6, MRPS16, CYCS, NSMCE3, METTL3, CPSF6, NUP98, RBBP6, GTF2A1, TXNRD1, TFDP1, SEPSECS, MED1, CHORDC1, GFM1, TXNL4B, MRE11, KDSR, EP400, RPS21, DDX24, PTPMT1,
PHAX, PSMC2, TTK, RPS3A, YEATS2, TICAM2, TIMM9, GALP, AAMP, KRI1, TERF2, SPDL1, MED18, EEF1A1, SMC6, MRPL15, CENPA, MRPL16, RPL35, CCNH, RRP1, NUP160, TRAPPC5, ATP6V1H, GOSR2,
FEN1, NCAPH, NUDC, SLC25A26, RBM14, RMI1, SRRM1, WDR73, CFLAR, UTP18, RFC4, ALG1L1P, ALG14, SRP19, XRCC5, THG1L, VPS13D, SKA3, NUP107, TOMM20, ZNG1B, DOLK, MED17, ADAT2, CDCA5,
ATP5ME, WTAP, UTP11, MCM3, FMC1-LUC7L2, MRPL55, CACTIN, TSPYL5, EIF2B4, MRPL27, MRPS12, GEMIN7, DNAJC11, POLR3E, AQR, SEC61G, ZNF492, MVD, SPRTN, TSG101, MRPS24, LARS1, EXOSC3, ZBTB35, PSMD2,
SNRNP40, GNL3, MRPL14, CCNB1, YAE1, CMPK1, LRPPRC, NUBP2, DNAJA3, CFL1, GEMIN4, RPAP3, PWP1, TAF8, MRPL45, ACSL3, PMVK, BARD1, NUBP1, TSEN34, ST20-MTHFS, E2F3, DDX6, MCMBP, PARS2,
HAUS8, NUP88, NUDCD3, SCAP, RPL34, EEF1G, VEZT, SUGP1, TAF1B, HSPA14, DDOST, YY1, NHP2, NAPG, PRORP, PDCD2, ZNF559, TPRKB, SRCAP, NOTCH2NLA, MRPS35, UBC, TMED7, SMARCB1, RRP15,
AK6, MBTPS1, CFDP1, GGTLC2, HAUS3, LSM11, CCAR1, MRPL49, DDX21, ANAPC15, MRPL32, SFSWAP, RINT1, UBA52, RBM42, ZC3H18, POTEG, LCE1C, MRPL4, SEPHS2, SAMM50, ELP2, TFAM, TAF2, HGS,
ATP5F1A, ZNF407, TPT1, THOC1, POLR3D, TMEM258, SMG6, ABCF1, BRCA1, PSMD12, NDUFS5, ISG20L2, IPO9, ORC4, RPS27, RNF4, DHX36, POT1, CCNL1, KAT5, MRPL2, COASY, SRP9, SRF, H2AX,
DDX59, HMGCR, YBX1, TUBA1B, IFITM2, FBXO5, HMGN2, MED26, DDX5, SART1, ARMC5, HIRA, PPIL1, DDX20, SASS6, MRPL20, SARS2, TELO2, ATP5F1E, RCC1L, RPL36AL, BCLAF1, AATF, ACTR2, MYH9,
PSMB1, PNKP, NUP155, HNRNPU, NCAPD2, ERCC2, DDX18, DDX27, MED21, PPA2, GOLT1B, UTP6, SMNDC1, MRPL43, RARS2, TRPM7, CRLS1, H2BC13, HJURP, FTSJ3, HLA-C, REV3L, LARS2, PPP1R11, ICE2,
TBL3, IFITM3, METAP1, CCDC174, ENO1, PPARGC1B, PLA2G10, SUMO2, KCTD10, SDHD, DIS3, ARFRP1, RNASEH2A, RPF1, PYM1, USP39, NOC2L, CCDC86, DHX9, GTF3C2, SURF6, C9orf78, PRKRIP1, RBM17, BNIP1,
ALYREF, CTDNEP1, MRPL35, ANAPC10, MRPS7, KTI12, CCDC59, IDH3A, UBA5, POLR1G, FARS2, METAP2, RPAP2, TKT, UBR5, MRPS27, BRAT1, DR1, PTPA, RTRAF, AFG2A, RPL28, NAA25, SIN3A, OPA1,
FNBP4, GFER, PSME1, BUD13, MRGBP, AARS2, PTPN23, DPH6, WDR33, EWSR1, SLC35B1, SDAD1, NOP53, TNNT2, DCTN2, POP1, OR5K2, ORC1, TEX10, RPS7, DPH3, DCLRE1B, TIMM44, DNAJC8, CENPT,
RPL15, HUS1, TTC1, OR7A17, SRP68, RARS1, C19orf25, SRRT, TRMT10C, MRPS5, RPIA, SACM1L, RNF8, GTF2H3, WNK1, CHTF18, TP53RK, MRPS34, CDAN1, XRN1, MRPS25, QRSL1, SKP2, MRPS22, KNL1,
NDUFB4, SPTSSA, MRPL41, SPTLC1, WDR25, TAF10, EIF4B, ZNF335, ATP6V1D, ICE1, DCTN3, H2BC4, GTF3C1, ARF4, USF2, RPL6, EIF3F, NPAT, FERMT2, RPS2, DCTN4, CFAP20, STARD7, NAA35, MFN2,
FAM32A, KDM8, TWNK, CCT7, BUB1, FAM86B1, TCOF1, LENG8, MRPL54, SRPRB, CXXC1, VPS51, MED28, ACTB, UQCRFS1, COG2, RIOK1, EXOC4, RPN2, NFYB, GJA3, GTF2H2C, DHX16, MED20, INTS6,
ATP5MF, COX7C, EXOC5, KLC2, KCMF1, PNO1, CEP192, RPL7L1, PITRM1, NPEPPS, ZNF236, INTS2, RNF20, RNF40, DDX1, AGAP6, XRCC2, AKIRIN2, H2BC14, RPUSD4, URM1, MOCS3, ACTR1A, BOP1, NOS1AP,
ERCC3, MAU2, PTPN11, ELOF1, MYO1H, VHL, C1QBP, RPL41, TTI2, HAMP, NUP35, HEMK2, INO80B, DPH1, INS, WDR24, NSMCE2, NOL8, LINC03124, GTF3C5, MIPEP, TUBB8, RNH1, NUP54, MRPS10,
CWF19L2, CUL3, SSB, TIMM23, BDP1, COX5A, PPP1CA, ZBTB17, CNOT9, ZRANB2, DCTN1, NOL12, TOMM70, IMPDH2, PTCD1, RNPS1, CEP131, SLC7A5, DNAJC19, NOM1, CD2BP2, YPEL5, NDUFA11, PPRC1, ARGLU1,
CBLL1, FAM25G, NMT1, ACIN1, MRPS31, MRPL36, MRPL13, RTF1, MRPL22, EIF3H, ZNF253, TBL1XR1, TRMT61A, ATP5MG, CNOT1, AURKAIP1, ADAT3, C1D, COX17, LRRC37A3, CHCHD1, EEF2KMT, MRPL23, NSUN4, TSFM,
MCRS1, GPX4, TMX2, RPP38, GPHRA, UTP23, TIMM29, PSTK, EXOC7, NFRKB, C3orf38, EXOSC9, GABPA, DIMT1, NKAPD1, H2AC12, 729574, MRPL3, DHFR, MRPL47, GTF2F2, DOLPP1, NUCB1, MED29, RNASEH2C,
PDAP1, DNAJC13, LIG1, TBCE, RPSA, POLQ, PRKRA, VPS33A, INTS10, MRPL28, CPAP, PPY, RANBP2, INO80, RUMY2, TADA3, RFFL, FBXO42, INTS8, RNF14, MRPS2, EEFSEC, COX6C, VPS18, EXOC3,
MRPL19, ATRIP, SUPT4H1, H3C13, CENPE, ZNF468, GLE1, EXOSC1, MPHOSPH6, RPS19BP1, SRPRA, KRT10, RAB7A, HOXD13, TBP, MED10, NBPF3, POP4, BRD8, PPP1R15B, NOL11, TTF2, MRPL40, BTF3, RTEL1,
ELMO2, DDX19A, TEFM, NDUFB7, CYS1, STRAP, OR4F4, CNN2, POLG2, MRPL17, GMNN, DDI2, ATP5PB, DDX52, ACLY, URB2, AHCYL1, POLG, USP8, DDX19B, ORC3, ZNF317, USE1, HSPE1-MOB4, LRRC37B,
CENPH, KRTAP5-7, PFN1, H3-3A, POP7, STIL, SEC62, ATF4, NOLC1, TUBGCP6, POGZ, PSMD8, BCL2L1, CHMP1A, WBP1L, ISCA2, TSLIG3B, MRPL9, RBAK-RBAKDN, GCN1, NOPCHAP1, GET3, DDX28, BCS1L, TAF1D,
MRPL46, TEN1, PARN, COG1, RPL17-C18orf32, NSRP1, SGPP1, CWC25, ZNF816-ZNF321P, WDR46, TMED2, MOG, OR7D4, DNLZ, MYBBP1A, MTG1, TBC1D3B, SGF29, UBE2C, DYNLL1, ZWINT, DSCR4, OR11H1, MTG2, MRPL38,
VPS35, OSTC, ADAR, TERF1, MTRF1L, VPS72, OGDH, BAP1, NME6, LINC02875, XPO5, H2AC20, H2BC6, PALB2, GLRX5, BRCA2, OR2M3, CLASRP, FXN, PPP1CB, MRPS26, HMGB1, ING3, GTPBP10, AAAS,
EMC4, GABPB1, POLE3, ZNG1C, TMED8, USP1, COX5B, ZSCAN20, PLEKHN1, ATP5PF, SEC16A, UCHL5, PRPF18, UQCRC2, CENPS, PSD4, PDCD5, THAP12, BTBD9, ELOC, KRTAP4-2, OR1D2, ZNHIT6, ACO2, NXT1,
NDUFA8, GTF3C4, BET1, UNC45A, SEC61B, NHLRC2, COX15, RRP9, SARNP, H3C11, MRPL24, RBFA, MLST8, ZNF676, PPAN-P2RY11, GSDMA, YAP1, PNISR, CENPL, GTF2H2, COX10, SEC63, CLSPN, CEP43, CUL2,
NUMBL, CAD, TSLIG1, CEP85, CDC26, RAD51C, NUDT4, ARID2, LARP1, RAD1, OTOP1, OR6F1, FGF10, SDHC, TEDC1, PRDM10, UFL1, PTMA, ARHGEF7, ZFC3H1, TGS1, STAT5A, COA7, PC, VPS29,
NDUFS1, UPF3A, PRRC2A, CDS2, ZCCHC9, HCRTR1, RCOR1, LAMTOR2, COG7, RSRC2, BTF3L4, NGDN, DSCC1, MRM3, CDK12, SMG7, PNN, CSNK1A1, SETDB1, RPL30, LCN10, COG4, OR7A10, ANLN, GLMN,
PDCD7, DCPS, TADA2A, SUPT3H, HSD17B12, KCNC3, RAC1, SET, ITGB7, RAD50, NUP58, DHX29, ZFP90, ZNF622, KANSL2, SNRPA, VPS4A, SMC5, ZNF442, PDE4DIP, NDUFB3, CPOX, PDPK1, VPS54, MRM2,
FAF2, E4F1, MRPS15, CNOT2, NBEAL1, GFPT1, MRPS17, NPM1, RGPD6, PPP2R3C, NDUFS2, VPS37C, SPATA31A6, CCDC144NL, SLC39A10, UNC50, CTU2, EPC2, IYD, DNAJC2, EIF5B, ZNF284, NPIPB5, ABT1, SDC1,
AASDHPPT, POMP, SRRM2, PPIA, LEO1, CWC27, RFC1, NDUFB6, EIF3J, SKA1, DNMT1, ZNF692, SCAF1, CLDND1, POLE4, GSTT2B, MTERF4, EPN3, CTBP2, TMSB10, MRPL37, MRPL48, LIN52, CYC1, FAAP24,
NUP153, ATMIN, WAC, THOC6, HMCES, PPIH, PTAR1, MYADM, GOLGA6A, RBIS, NELFE, PIK3R4, TOR2A, USH1G, MAP2K7, CLUH, NDUFB8, GTF2I, NAF1, TRMT6, TUBE1, H2AC7, MRPS18A, TPP2, NDC1,
RIF1, GEMIN2, CENPC, CHLSN, ATAD3B, TUSC3, GPR17, CPNE7, SEPHS1, COA6, CADM4, CTAGE9, INTS12, DDX46, RPRD1B, CEP68, KLHL11, MRPS18B, ZNHIT1, ERAL1, TUBD1, ATP5PD, SREBF1, TMEM82, METTL17,
CRIPTO, CYFIP1, PPP4R2, ZNF763, ALG8, ATP6V0D1, COG6, UQCRB, CACNB3, OR1E2, GOLGA8R, ARMC6, ECT2L, TRA2B, PTBP1, IFT70A, FAM133B, NOL7, CCNC, PCYT1A, KANSL1, TUBA1A, KIF22, COA5, GTF2F1,
CCDC78, TUBA4A, GET1, EXOC1, SLC2A1, MRPL51, NDUFAF8, WSCD2, WDR48, WDR26, PPAT, CRACD, TAF12, NASP, MRPL50, NPIPA1, ELOA3BP, SLC35G6, TRIP6, SPTLC2, KRT18, OR1J1, SHLD1, SNRNP48, CIP2A,
TMT1A, CBX1, PPM1E, CMKLR1, SLC25A3, UMPS, PABIR1, CUL7, BRD2, EEF1B2, LCE3C, CCND1, LEMD2, ERVW-1, POTEC, TFB1M, USP37, CFD, PA2G4, CDC42SE1, RPS10, HGF, FNTA, TTC14, ACHE,
NR2C2AP, DNTTIP2, ETFB, H2AC13, GRSF1, ATXN10, ODR4, GAR1, MRPS28, PALM2AKAP2, PRCC, ZC3H13, RRAGA, CTC1, KRTAP9-4, TACC3, NCKAP1, ANKRD49, GOLGA8K, CHGA, H2BC15, STRN, DICER1, ATOH1, TMEM127,
SUGT1, SCNM1, MRPS18C, NDUFS3, PGM3, PRR5-ARHGAP8, HMGA1, PSMF1, GOLGA6L10, RFWD3, FOXL2, SMAGP, SLC3A2, COX6B1, OGFOD1, SPDYE2, ASF1B, JMJD6, NDUFA2, PGPEP1, SLC39A5, UQCRC1, OR4S1, VAC14, EIF1,
H2BC3, LPA, RPL13A, GOLGA6L6, THAP11, YJEFN3, CCDC6, UBIAD1, ATP5PO, PGP, FLII, ANKRD36, CCDC9, REV1, MATR3, TIPRL, EIF2S2, NDUFAF3, TEX2, MEX3A, CEP152, PABPN1L, ZBTB7A, OVOL2, FOSL1,
MKNK1, MED27, FKBP3, H2AZ1, MIX23, LAMTOR4, TUBA3D, EAPP, SLC9B1, TCERG1, MPPED2, MRPL42, RBM4, ARRB1, LURAP1L, NDUFB5, TUFM, ZNF254, WDR36, TIMCC, OR7G2, RSAD1, UBALD1, HEXIM1, NARS2,
SLC25A10, DPH2, WWTR1, IFNLR1, CEACAM6, MALSU1, NUMA1, SPDYE1, H2BC10, BCL2L2, DHODH, GLTPD2, NDUFA5, RTKN, MRPL30, CRIPT, ENY2, H2BC17, SYT1, DDN, WARS2, ARGFX, CCDC12, CDYL, SRSF6,
SIGLEC14, MAP3K7, OR4K1, MED31, MDC1, ADSS2, DMKN, RRP36, FASTKD5, TMEM184A, NDUFB2, POU5F1B, RHOQ, NFYA, ENSA, COQ4, DGCR8, KIF20A, TRIM49C, SLC7A8, OR2T3, NDUFA6, DLST, NPIPA5, ITGAV,
BCAS2, SDHAF2, ASH2L, WBP1, VPS16, KRT8, LIG3, ATP5F1C, GADD45GIP1, GRAMD1A, HECTD1, NPHS1, RAD52, NFKBIE, TRNP1, ZZZ3, MANF, FECH, JUN, GATAD2A, CCDC106, ZNF382, GUCA2A, SLC30A9, TNNT1,
ZFP69B, HNRNPA1L2, EDC4, ODAD1, NDUFB9, RMP24, FBXW11, NGLY1, STON1-GTF2A1L, ATP1B3, DDTL, FOXD4L6, MRPS9, JHY, HNRNPA1, OR2T5, ZNG1E, RBM33, MRPL1, LENG1, KLHDC7A, UBXN4, MAEA, RPL35A, SPATA31G1,
SPRR2G, HSF1, FEM1A, ATL2, UBE2H, PPIAL4D, ARL4D, RHOT2, USP10
